Organism: Homo sapiens
Source: Harmonizome dataset LINCS L1000 CMAP Signatures of Differentially Expressed Genes for Small Molecules
Set type: small molecule perturbation
Association: gene-small molecule associations by differential expression of gene following small molecule perturbation
Measurement: gene expression by L1000 assay

Increased expression (18):
1060P11.3 BCL6 BEX1 BEX3 CD59 CEACAM6 DKK1 DNAJC12 DUSP4 FGL2 QPCT RAP1GAP SPP1 STX1A TIPARP TPP1 TSC22D1 TSC22D3

Decreased expression (56):
MCM10, GINS1, ASPM, CEP55, CDK1, CDC45, PLK1, AURKA, H2AX, KIF14, MCM5, SEPTIN11, MAD2L1, NID1, MKI67, HELLS, DLGAP5, ZWINT, DLK1, DTL, HERC5, FANCI, CCNF, KIF11, TMEM97,
CSRP2, MCM2, HMGB2, ESPL1, RRM2, CENPA, TPX2, KIF18B, MCM6, LMNB1, GPATCH8, NUSAP1, CCNA2, NCAPG, GINS2, ATAD2, CKB, TRIP13, TOP2A, IGFBP3, CDC25A, GTSE1, NCAPG2, ANP32E, CENPF,
BIRC5, GAS1, MCM7, CENPU, BUB1, KIF20A

Set: BRD-K10705233_GW405833 hydrochloride_HCC515_24.0_h_40.0_um
